Organism: Homo sapiens
Source: Enrichr library Drug Perturbations from GEO
Set type: genes differentially expressed after treatment with a drug or compound
Resource: http://www.ncbi.nlm.nih.gov/geo/

Up-regulated or higher (81):
IL6, EGR1, IFIT2, SLC2A1, GH1, NPTX1, SUSD6, ITGA2, PTGS2, TRIM36, ZBTB38, KLF7, BMP2, CXCL8, SHB, CSH2, JUNB, FA2H, NR4A2, EDN1, DDX39A, PTPRO, CENPU, NDRG1, GBP1,
PMAIP1, BCCIP, CES3, HGF, VEGFA, IER3, SOCS3, CCNL1, HMMR, SLC16A6, ITPKB, FOS, ATP13A3, HRH1, DTL, C9, ANKHD1, CENPA, TRIM52, HNRNPA3, DUSP1, SRSF3, TCTA, TENT5A, UQCC1,
CCL8, SPRY2, CX3CR1, KIF14, LRRC15, TEX10, NAMPT, TSGA10, H2AJ, BHLHE40, NCAN, SLA, CSH1, STC1, GDF15, SELPLG, WDR43, UGCG, HK2, DDX21, ZNF432, LIF, WFDC1, CDCP1, MYC,
SERPINB2, LYRM1, MIR22HG, KHDRBS3, FLRT3, PPP1R15A

Down-regulated or lower (519):
ZNF274, ADO, RBM23, FZD7, REV1, KIZ, ZNF322P1, NDEL1, CPEB1, ZBED5, MRPL16, TRIB3, IRS1, RNF34, LUC7L2, ELMO2, INTS9, SCO2, PARP2, MEIS1, RGS2, KAT7, FBXL4, TRIM68, MSH2,
ABCC10, ECT2, WDR44, ANKHD1-EIF4EBP3, OXSR1, INTS12, SCAF8, FNBP1L, CRTC3, RPF1, CEP68, SLC38A1, ELF1, CFAP20, ZFC3H1, PIKFYVE, GNAI1, DACT1, WBP4, CCDC28A, FASTKD3, RAB9A, HERPUD1, ZNF217, RLIG1,
GAS1, FAM53C, MLLT3, MAT2B, ZNF140, LARP6, DNAJC24, CLK2, DENND1B, SGMS1, MED21, EIF3J, MTERF3, GPR37, RABGAP1, AMMECR1, ARMCX5, ZNF45, TCF7L2, GLRX2, LIPT1, SEC24B, MRTFB, BTG1, PGAP4,
AUTS2, AHR, RSRP1, KCNJ2, PALS1, ZFP36L2, KPNA2, ARID1A, GNE, PMP22, DNAJB1, SYNRG, MLLT11, CDK7, JAG1, RNF113A, TM2D3, DCAF10, HECA, HERC2P9, PIK3CA, SOX4, ARMCX1, ARFGEF1, UBR5,
HOXA5, TOGARAM1, CEBPG, KIFBP, STXBP3, ZMYM1, ZNF415, PHIP, TMEM131L, KEAP1, RHOBTB1, PIAS1, TDP2, ZNF638, EIF4ENIF1, ZNF804A, AREL1, FAIM, HSPA1A, PXDC1, TSC22D1, DHX57, FOXF1, STX7, CDC37L1,
ATXN7, VLDLR, TTF1, CDK8, NFE2L2, JRKL, DNAJB4, UBR2, RPRD2, ATXN1, RP2, RSBN1, SRSF4, TTC27, GOLGA5, ZNF512B, TOB1, ZNF468, SLC35D2, B3GALT2, NOC3L, RBM4B, FAM193A, COL1A2, PSD3,
DUSP10, KLF4, ADSS2, PANK3, MRM3, TCF7L1, ARHGAP29, CASD1, CYRIA, MYCBP2, MAP7D1, GTF3C3, DCPH1, PIBF1, TSPYL5, FRYL, RNF14, SSBP2, DCP2, KIAA0232, EFNB2, NIF3L1, CLPX, OBI1, MAB21L1,
BAG2, RMND1, MTCL1, HPF1, H1-10, ZNF189, ARHGAP12, TGIF1, VANGL1, NR1D2, NMI, HEXIM1, CHD1, ADNP, ZNF184, TRAPPC12, NR2F2, MN1, NDUFAF4, MEPCE, DIXDC1, CHFR, CRYBG3, FAT4, WDR47,
HSPA1B, IMPA1, TNFSF15, SAMD9, DDX50, THUMPD1, RPP40, GSPT2, RUSC1, ZNF232, HARS2, INTS6, TWIST1, NACC2, TMEM140, GGNBP2, ID1, TEFM, MNT, VPS33B, WIPF2, VIPAS39, UAP1, PPP1R3C, CNOT2,
BMP4, GUCY1B1, PLAG1, TSTD2, MAP4K3, CASP8AP2, EFS, SIK3, LTN1, ZBED8, LSM6, CKAP2, TNFAIP8, LBH, TBCC, CCNL2, RNF103, PEX11B, ANKRD46, FADD, DENND2B, SESN1, MTMR4, CAVIN2, RGPD8,
RNF139, RNF41, SATB1, BPGM, SPAST, MKNK2, TMEM243, NYNRIN, RABGEF1, HSF2, S100PBP, WASHC4, UBAP2, TOB2, SREK1, ARFGAP3, ASF1A, RBM5, FBXL14, NAT10, RNF38, H3-3B, TXNIP, KDM3B, KLHL9,
CAMSAP2, YARS2, MBD4, FLRT2, ARHGAP5, BRD7, CARMIL1, MTHFD2, ZNF177, CD2AP, CHD9, COL1A1, DROSHA, TUFT1, NINL, THSD1P1, AMD1, TBPL1, IRS2, RFXANK, LRCH3, MFAP1, ZC3H14, ARL4A, SAV1,
PMS1, SS18L2, PDCD4, GTPBP8, FIP1L1, FMR1, FGF9, IFRD1, EBAG9, AMIGO2, SAC3D1, STARD13, TRRAP, HCFC2, MAT2A, DNAJB14, CMAS, SS18L1, MARF1, ANKRD17, TRIM27, PUDP, TOPORS, ZFPM2, XBP1,
EAPP, HIVEP1, CSRNP2, SPATA7, TRIM13, MARCHF8, HHEX, LRIF1, SCAF11, CHMP7, KANSL2, SNAI2, OSBPL11, ATXN2, TRPS1, GMCL1, EXOC1, HMGB2, CTCF, FZD2, SLBP, C2orf42, VPS4B, TJP1, ORAI3,
HLX, TDRD7, DUSP6, CNOT8, ZNF329, TRAPPC2, KLHDC2, KLF11, SECISBP2L, PTPMT1, PUM1, FNTA, PDCD10, RPS6KC1, CDC25B, FBXO38, WDR19, FANCL, TACO1, GMNN, IL15, SHLD2, SOWAHC, SERTAD2, SIAH2,
ZNF652, TBC1D3H, BAG3, RAD17, ANKS1A, ELF2, CYREN, POLR3C, BDKRB1, ADPRM, RASL12, PSEN1, RDH14, STON1, SLC4A1AP, TBK1, SIRT1, ABCF1, PAQR3, ID2, ATG5, SLC26A2, ECD, SLF2, DYNC1LI1,
PLEKHF2, GARRE1, TJP2, WAC, DEPP1, DNAAF2, CLK4, RNF111, KLHL21, RIGI, NAT1, ATP2B1, SIAH1, CALHM2, MED23, ATP11B, BAG5, GTPBP2, TIA1, MORC3, DTWD1, H1-0, NHLRC2, ZMYM3, EIF2B4,
PPM1B, PRPF3, SLC61A1, TRIM6-TRIM34, PNRC2, EIF1B, VCAM1, PRPF39, NR2F1, CCNG2, SAP130, CDK9, ASAP2, FBXO3, PANK4, ARFIP1, ABI1, PLK2, CDKN1B, DNMBP, LDB2, EXOSC10, DUSP11, NUP37, MEIS2,
APPL1, SLFN12, ANKMY2, IFIT1, MED17, ZNF280D, NUP85, SEPHS2, DAAM1, RNF146, PPP1R8, MAVS, JMJD1C, ASNSD1, GCLM, MITF, FHOD3, PPWD1, ADH1B, DDIT4, GOLPH3L, BPTF, GCLC, PNRC1, NCK1,
MPHOSPH8, ADAMTS5, TBC1D12, INTS13, PCTP, UBP1, ERCC3, FBXL7, USP3, CCN2, KDM3A, MRFAP1L1, MED13, NAA35, GATA6, ANKRD27, GCC2, USP32P2, OSR2, ASXL2, BLMH, CAPRIN2, SETX, ARMCX2, AHCTF1,
LPIN2, RCOR1, ZEB2, C2CD5, USP47, TRAPPC11, ANAPC10, POLI, KMT5B, IGF2BP2, C1orf216, WDR7, RPAP3, ZNF207, CRLF3, KCTD3, GNL2, FOXD1, CDC34

Gene list: VANADIUM PENTOXIDE 14814 human GSE5339 sample 3558
Study: GSE5339
